Organism: Homo sapiens
Source: Harmonizome dataset LINCS L1000 CMAP Signatures of Differentially Expressed Genes for Small Molecules
Set type: small molecule perturbation
Association: gene-small molecule associations by differential expression of gene following small molecule perturbation
Measurement: gene expression by L1000 assay

Increased expression (190):
CLDND1, IFRD1, SCGB1D2, CA2, MCL1, IRF7, CHI3L1, CA1, MMP7, PRSS3, MT1E, KRT7, LAMC2, AUTS2, BTG1, PLAUR, DST, GRB10, ARHGAP29, TGFA, DUSP10, HBEGF, 1060P11.3, LAMB3, DIRAS2,
EPHA2, MAB21L1, SLC7A1, ISG20, PTK2B, LPXN, RTN2, TNC, PMEPA1, PPIF, SERPINB2, MMP10, CLCA4, SERINC1, G0S2, NMU, KRT17, ZDHHC6, H1-0, MSRA, PLAU, SLC26A3, MAX, CHIC2, SMAD3,
INPP1, OGFRL1, SNAI2, KRT14, CEBPG, BIRC3, MXI1, AQP1, PHLDA1, GJA1, EDEM1, PERP, CA12, HERPUD1, XIST, TM4SF1, HOMER3, CHAC1, PFKFB3, SCGB2A2, PPL, PHLDA2, RALGDS, FOXO3, DUSP5,
ASNS, KLF6, KLF4, RNF19B, KRT5, EREG, JUNB, MAFF, IFI27, TNFAIP2, SYNE2, EIF5, PTN, PKM, VNN1, PELI1, NT5E, IRF6, HBP1, RIOK3, BHLHE40, FOSL1, SMURF2, IL1R2, DUSP6,
HPCAL1, MAP1LC3B, VAV3, TFAP2B, TAGLN2, C3orf52, RELB, TCEAL9, CCNG2, RGS2, CXCL8, PRKCD, PI3, GEM, MT1G, S100A2, CX3CL1, BDH1, ETS2, RAD23B, ALDH2, EFNB2, TUBB2A, DDIT4, ITGA6,
UGCG, DNAJB9, SDC4, ADORA2B, UPP1, SOX9, TXNIP, MYC, SERPINB5, KRT19, KRT6B, TNFSF10, LGALS1, SLC38A2, CXCL1, PDLIM4, ANO1, FOSL2, TACSTD2, GABRP, F2RL1, TRDV3, MT1X, AREG, CEACAM1,
TSC22D1, KLF5, ITPR1, MET, PLEK2, CDC42EP3, CXCL14, DSG3, CLDN8, AKAP12, IER3, GPRC5A, SLC7A11, RAB27A, RGCC, ARHGEF2, PEA15, LAMA3, EGFR, CD9, EMP1, KCNK1, NRIP1, FGFBP1, ZBTB18,
CRIP1, PTHLH, SFN, ARL4C, KRT6A, PTX3, SLC38A1, HK2, CD24, SGK1, WFDC2, IFT57, LIF, TRIB1, BHLHE41

Decreased expression (80):
- PSCA (prostate stem cell antigen)
- CYFIP2 (cytoplasmic FMR1 interacting protein 2)
- TRIM14 (tripartite motif containing 14)
- ALDH1A1 (aldehyde dehydrogenase 1 family member A1)
- SORBS1 (sorbin and SH3 domain containing 1)
- LYZ (lysozyme)
- DNPH1 (2'-deoxynucleoside 5'-phosphate N-hydrolase 1)
- FGF13 (fibroblast growth factor 13)
- MCM6 (minichromosome maintenance complex component 6)
- QPRT (quinolinate phosphoribosyltransferase)
- KANK2 (KN motif and ankyrin repeat domains 2)
- AFP (alpha fetoprotein)
- ATRAID (all-trans retinoic acid induced differentiation factor)
- APOA2 (apolipoprotein A2)
- ITM2A (integral membrane protein 2A)
- TM7SF2 (transmembrane 7 superfamily member 2)
- HSD17B11 (hydroxysteroid 17-beta dehydrogenase 11)
- CAD (carbamoyl-phosphate synthetase 2, aspartate transcarbamylase, and dihydroorotase)
- GPC3 (glypican 3)
- PDE8B (phosphodiesterase 8B)
- NGRN (neugrin, neurite outgrowth associated)
- ERBB2 (erb-b2 receptor tyrosine kinase 2)
- CYP1B1 (cytochrome P450 family 1 subfamily B member 1)
- PON2 (paraoxonase 2)
- NME4 (NME/NM23 nucleoside diphosphate kinase 4)
- SLC75A1 (solute carrier family 75 member 1)
- FGG (fibrinogen gamma chain)
- KDM5D (lysine demethylase 5D)
- HEBP1 (heme binding protein 1)
- WFS1 (wolframin ER transmembrane glycoprotein)
- TRIAP1 (TP53 regulated inhibitor of apoptosis 1)
- DAPK1 (death associated protein kinase 1)
- P2RX5 (purinergic receptor P2X 5)
- G6PC3 (glucose-6-phosphatase catalytic subunit 3)
- PCNA (proliferating cell nuclear antigen)
- C1QA (complement C1q A chain)
- ATIC (5-aminoimidazole-4-carboxamide ribonucleotide formyltransferase/IMP cyclohydrolase)
- IFRD2 (interferon related developmental regulator 2)
- NDUFA3 (NADH:ubiquinone oxidoreductase subunit A3)
- MAGEA3 (MAGE family member A3)
- WWP1 (WW domain containing E3 ubiquitin protein ligase 1)
- PLSCR3 (phospholipid scramblase 3)
- TSPAN8 (tetraspanin 8)
- ME1 (malic enzyme 1)
- AKR1C2 (aldo-keto reductase family 1 member C2)
- JADE2 (jade family PHD finger 2)
- CSRP1 (cysteine and glycine rich protein 1)
- RHOBTB3 (Rho related BTB domain containing 3)
- CCND2 (cyclin D2)
- MSMB (microseminoprotein beta)
- DCTD (dCMP deaminase)
- SLC5A6 (solute carrier family 5 member 6)
- C1QB (complement C1q B chain)
- EMG1 (EMG1 N1-specific pseudouridine methyltransferase)
- NR2F2 (nuclear receptor subfamily 2 group F member 2)
- AKR1C1 (aldo-keto reductase family 1 member C1)
- SIDT2 (SID1 transmembrane family member 2)
- IMPDH2 (inosine monophosphate dehydrogenase 2)
- DDX3Y (DEAD-box helicase 3 Y-linked)
- FLRT2 (fibronectin leucine rich transmembrane protein 2)
- UCP2 (uncoupling protein 2)
- ID3 (inhibitor of DNA binding 3)
- DNAJC15 (DnaJ heat shock protein family (Hsp40) member C15)
- PPM1H (protein phosphatase, Mg2+/Mn2+ dependent 1H)
- TCTA (T cell leukemia translocation altered)
- TSPAN13 (tetraspanin 13)
- CPS1 (carbamoyl-phosphate synthase 1)
- TAGLN (transgelin)
- CLIC3 (CLIC family member 3)
- TARBP1 (tRNA guanosine 2 -O-methyltransferase TARBP1)
- ZMAT3 (zinc finger matrin-type 3)
- OLFML3 (olfactomedin like 3)
- SCD (stearoyl-CoA desaturase)
- TMEM97 (transmembrane protein 97)
- SLC27A2 (solute carrier family 27 member 2)
- VDAC1 (voltage dependent anion channel 1)
- PCCB (propionyl-CoA carboxylase subunit beta)
- RPS4Y1 (ribosomal protein S4 Y-linked 1)
- PRSS23 (serine protease 23)
- B3GNT1

Gene list: BRD-A15079084_phorbol-12-myristate-13-acetate (PMA)_AGS_6.0_h_10.0_um
